Organism: Rattus norvegicus
Source: Enrichr library DrugMatrix
Set type: genes differentially expressed in rat or human cells and tissues after a compound
Resource: https://ntp.niehs.nih.gov/drugmatrix/

Up-regulated or higher (298):
Bach1, Lck, Ptp4a3, Nop53, RT1-DMb, Ccni, Ppdpf, Ptcd3, Rab24, Rpl23, Rpsa, Slc40a1, Xab2, Lamtor2, Ltbp4, Dync1i2, Icam2, Acp5, Eva1b, Lrpap1, Sparc, Zcchc7, Aldh3a2, Rere, Septin2,
Zmynd8, Snn, Ctla2a, Tmod1, Rarres2, Rassf5, Mier1, Sypl1, Pan3, Trim5, H2az2, Tagln, Cdk19, Rsrc2, Dyrk2, Il16, Eif3g, Copa, Il2rg, Inpp5b, Rpl35a, Clic2, Zfp36l1, Myo9b, Sdcbp,
Limd2, Laptm5, Cd5, Irf2bpl, C1qc, Rps5, Eif3h, Arhgdib, Eef1b2, Zc3h15-ps3, Kank1, Gabarap, Rhog, Nek9, Vsir, Rpl32, Fabp4, RT1-Da, Cblb, Hck, Sertad2, Diaph1, Rps20, Btf3, Dock8,
Runx1, Rbbp7, Snw1, Akr1a1, Psmb9, Ywhah, Nisch, Psenen, Tmem176a, Ybx1, Akap8, Arap1, Rrbp1, Fth1, C1qb, Snx2, Fnbp4, Churc1, Tns1, Ankrd10, Secisbp2l, Akap8l, Gpsm3, Jak3, Rps3a,
Zfand6, Cox7a2l, Ccnt2, Mmp2, Ifngr1, Wdr1, Smap2, Fgl2, Unc93b1, Syvn1, Rpl13a, Clu, Aif1, Akt1, Npy, S100a9, Rasa3, Jchain, Lyl1, Mpnd, Txnip, Stk38, Mxd4, Brk1, Tln1,
Rnasel, Adora3, Acyp1, Plcg1, Brox, Hspa5, Ptpn18, Psme2, Tomm20, Tacc3, Fam98c, Fcgr3a, Pik3cd, Stk10, Rpl10a, Selenop, Uhrf2, Srsf11, Lcp1, Sh3bgrl3, Dpp7, Arhgap45, Pts, Qki, Arfgef1,
Pcbp1, Rps11, Arpc1b, Psmb4, Acta2, Rps17, Ece1, Atp5f1c, Srsf5, Arrb2, Gga3, Tagln2, Dnpep, Dnase1l3, Gja1, Prph, Rab11b, Vim, Git2, Rbm39, Creld2, Lrg1, Ccl6, Jmjd1c, Nop10,
LOC100910973, Smpdl3a, Id2, Rpl29, Plac8, Anxa1, Hmbs, Prr13, Gnb1, Slc25a3, Nr1h3, Csrp1, Glb1, Glul, Ran, Septin9, Vrk3, Septin1, Cmtr1, Fam120a, Rilpl2, Atp5f1a, Cotl1, Prkd3, Uqcrh,
Atp2b1, Hnrnpk, Akap17a, Cd74, Ninj1, Wbp1l, Cfl1, Ip6k1, Ldhb, Il18, Notch2, Tsc22d4, Tyrobp, Cic, Eef1g, Rps19, Prex1, Etnk1, Adsl, Cd53, Os9, Ankrd13c, Adgre5, Hmgb1, Hdac7,
Fcna, Snrpel1, Ctsz, Ogt, Pon2, Pkn1, Lcp2, Rnase4, Tmed10, Ints13, Xpo1, Cib1, Ptpn11, Lsp1, Cdh1, Fmnl1, Fcmr, Vegfa, Hspa8, Zfp638, Gpnmb, Ppp1r18, Clec4a3, Mau2, Sub1,
Cln8, Btg2, Hsbp1, Clic5, Ewsr1, Ets1, Myh9, Cd37, Wipf1, Cxxc5, Son, Hip1, Clta, L3mbtl2, Tspan3, Msl2, Ptprc, Lyz2, Tgoln2, Use1, Ybx3, C1qa, Rps8, LOC366772, Hmox1,
Tcf7, Prkd2, Amfr, Mast3, Rps10, Gpr21, Arhgef3, Cxcl12, Rps7-ps20, Bcap31, Ddx21, Zfp36l2, Atp5mc1, Nme2, Rnaset2, Hnrnpm, Pld4, Npm1, Mfge8, Shisa5, Ppp2cb, Mgp, Ss18

Down-regulated or lower (302):
Abcb10, Abcb6, Abhd8, Acaa2, Actl6a, Adra1b, Alad, Alas2, Alox15, Alpk3, Anapc15, Anapc2, Anp32e, Ap2m1, Araf, Arf4, Arf5, Asic3, Asxl1, Atad2, Atp5mc2, Atp5mc3, Atp5pb, Atp5po, Baat,
Babam2, Banf1, Bcas2, Bpgm, Bri3, Bzw1, C9h2orf69, Ca2, Calm3, Canx, Capn15, Carhsp1, Cbx5, Ccna2, Ccng1, Cd36, Cd48, Cdc45, Cdca8, Cdk1, Cdkn2c, Cenpt, Chst10, Cisd1, Ckap5,
Cndp1, Cops4, Cox18, Cpeb4, Ctbp1, Cyb5a, Dapk1, Dctpp1, Ddx24, Ddx6, Dek, Dhrs11, Dlgap5, Dnajc9, Dusp2, Eef1e1, Eif2s1, Eif4e2, Eif4g2, Eln, Emb, Faap24, Fam111a, Fam174a, Fam98a,
Fancd2, Fbxo7, Fcf1, Fech, Fen1, Flna, Fn3k, Foxa3, Gadd45a, Gata1, Gclm, Gda, Ggh, Ghdc, Gins1, Gldc, Glod5, Gorasp1, Gpha2, Gsr, Gsta2, Guk1, Gypc, H1f0, Haus4,
Hemgn, Hipk1, HIST1H4B, Hk1, Hmga2, Hmgb2, Hprt1, Hrg, Hspe1, Ibsp, Incenp, Inhbe, Irf9, Itm2c, Itpa, Ivns1abp, Jun, Kansl1l, Katnbl1, Kcna2, Kcnn4, Kel, Kgd4, Kifc1, Kntc1,
Kti12, Lage3, Lamtor1, Lbr, Ldha, Leng9, Lgals3bp, Lig1, LOC100912041, LOC682398, Lrba, Lyar, Lypla2, Mag, Mbd3, Mcm4, Med25, Mgat3, Minpp1, Mkrn1, Mmp14, Mob2, Mpp1, Mpst, Mrpl28,
Mrps5, Mtarc2, Mtch2, Mtus1, Mybl2, Ndufa5, Ndufb11, Ndufb8, Nedd4, Nedd8, Nlgn2, Nptxr, Nudt16l1, Nup35, Nup93, Nxt1, Odc1, Osbpl9, Pabir1, Paics, Papss1, Pcmtd2, Pcna, Pcsk7, Pecr,
Pfdn1, Pgm2l1, Phb2, Pilrb2l2, Pip5k1b, Pip5k1c, Pkd2, Pklr, Pld2, Pola2, Polr2i, Pop7, Popdc2, Ppa1, Ppm1f, Ppp1r9b, Ppp2r5c, Ppp4r3a, Prc1, Prdx2, Prdx4, Prg2, Prkar2a, Prps1, Prpsap2,
Psma1, Psma5, Psmc2, Psmd11, Psmd3, Psmd6, Psmd9, Psme4, Psmg1, Ptpa, Ptpn7, Racgap1, Rack1, Rai14, Rexo2, Rfc3, RGD1561181, RGD1563521, RGD1564906, Rhoc, Rmnd5a, Rnf139, Rnps1, Rpl10, Rpl12,
Rpl39, Rpl6, Rps15, Rps6, Rrm1, Rrp7a, S100a4, Sars1, Scn4a, Sec11a, Septin5, Serpini2, Sert1, Setd1a, Sf3b2, Sh2b1, Shmt2, Slc16a1, Slc20a2, Slc25a21, Slc4a1, Slc6a18, Slc7a1, Slc7a12, Slk,
Slpi, Smad5, Smc3, Smox, Sms, Snrnp27, Snx3, Sod1, Spon2, Srd5a3, Ssna1, Stap1, Stmn1, Stmp1, Stradb, Stx1b, Supt16h, Tacr1, Taldo1, Tcp1, Tent2, Tfrc, Timm23, Tle5, Tmcc2,
Tmed7, Tmem14c, Tmem256, Tmem50a, Tmpo, Tnf, Top1, Tprg1l, Trnt1, Tuba1b, Tubb4b, Txn1, Ube2b, Ube2r2, Ubl4a, Ubqln4, Ucp2, Urod, Usp18, Usp2, Usp5, Vdr, Vipr1, Vps25, Vps51,
Xpo7, Ypel4

Gene list: N-Nitrosodiethylamine-1.67 mg/kg in Saline-Rat-Spleen-0.25d
